Organism: Homo sapiens
Source: Harmonizome dataset CMAP Signatures of Differentially Expressed Genes for Small Molecules
Set type: small molecule perturbation
Association: gene-small molecule associations by differential expression of gene following small molecule perturbation
Measurement: gene expression by microarray

Increased expression (99):
GPATCH2L, CUZD1, CREM, MAPK14, MBTPS2, PTPN1, NFATC1, MIR22HG, COL13A1, TXNRD1, AREG, SOX9, SFTPB, CAPN2, HSPA6, METTL16, IL6R, DIO2, FGF4, FBXW10B, FAS, PPP3R1, GCLM, DOCK10, BAX,
LIN7A, TSC22D2, PMAIP1, BANP, GABPB1, DNAJB4, PRKAB2, DNAJB1, RB1, MMP25, BTN3A1, CSTF2T, APOE, SNAI2, GSTP1, CYP4F11, CTTN, SRF, STK17B, TTC38, TPMT, PEX26, AKR1C3, SMG6, CASP4,
KRTAP2-4, MAFG, SERGEF, EGR1, KMT5A, DUSP4, SERPINI1, KIAA0232, SLC35E2A, HMOX1, RIT1, OSGIN1, CR1, RPL23AP32, MDM2, RYR1, TNKS2, SLC7A11, VEGFA, XYLB, DCBLD2, ARHGEF17, TRD, STYK1, PHLDA1,
ABCC3, AKR1C2, SLC48A1, CLDN1, DDX28, PIP5K1A, HSPH1, NFAT5, FOSL1, HSPA1A, GNRH2, SRCAP, ARTN, CDK12, FXYD5, CEBPD, TIMELESS, JPT2, EPHA2, GABARAPL1, WSCD1, FUS, SNX29P2, AKR1C1

Decreased expression (100):
- ABHD18 (abhydrolase domain containing 18)
- ALKBH4 (alkB homolog 4, lysine demethylase)
- ALPK1 (alpha kinase 1)
- ANKRD36B (ankyrin repeat domain 36B)
- ANP32A-IT1 (ANP32A intronic transcript 1)
- ARMCX1 (armadillo repeat containing X-linked 1)
- ATAD5 (ATPase family AAA domain containing 5)
- B3GNT1
- BCL11B (BCL11 transcription factor B)
- BMAL2 (basic helix-loop-helix ARNT like 2)
- BRINP3 (BMP/retinoic acid inducible neural specific 3)
- CCDC25 (coiled-coil domain containing 25)
- CCNO (cyclin O)
- CNNM1 (cyclin and CBS domain divalent metal cation transport mediator 1)
- CORT (cortistatin)
- CRIP1 (cysteine rich protein 1)
- CYP26A1 (cytochrome P450 family 26 subfamily A member 1)
- DGAT1 (diacylglycerol O-acyltransferase 1)
- DIP2A (DIP2 acetate--CoA ligase A)
- DNAJC22 (DnaJ heat shock protein family (Hsp40) member C22)
- DSCAM (DS cell adhesion molecule)
- DUSP2 (dual specificity phosphatase 2)
- EEF2KMT (eukaryotic elongation factor 2 lysine methyltransferase)
- EFNA3 (ephrin A3)
- EPN3 (epsin 3)
- EXTL2 (exostosin like glycosyltransferase 2)
- FBXW12 (F-box and WD repeat domain containing 12)
- FLT4 (fms related receptor tyrosine kinase 4)
- FOXI1 (forkhead box I1)
- GAMT (guanidinoacetate N-methyltransferase)
- GINS4 (GINS complex subunit 4)
- GNB1L (G protein subunit beta 1 like)
- GPR19 (G protein-coupled receptor 19)
- GTF2H3 (general transcription factor IIH subunit 3)
- GTPBP2 (GTP binding protein 2)
- GUSBP3 (GUSB pseudogene 3)
- H2AJ (H2A.J histone)
- HDAC11 (histone deacetylase 11)
- ID2 (inhibitor of DNA binding 2)
- IDI2-AS1 (IDI2 antisense RNA 1)
- IFT140 (intraflagellar transport 140)
- IFT22 (intraflagellar transport 22)
- IFT81 (intraflagellar transport 81)
- INHBB (inhibin subunit beta B)
- ITGA3 (integrin subunit alpha 3)
- JADE1 (jade family PHD finger 1)
- JAG2 (jagged canonical Notch ligand 2)
- KLHL25 (kelch like family member 25)
- LHX6 (LIM homeobox 6)
- LINC00115 (long independently transcribed non-coding RNA 115)
- LRRC20 (leucine rich repeat containing 20)
- MAB21L4 (mab-21 like 4)
- MC1R (melanocortin 1 receptor)
- MEIS1 (Meis homeobox 1)
- MNS1 (meiosis specific nuclear structural 1)
- NCALD (neurocalcin delta)
- OAS3 (2'-5'-oligoadenylate synthetase 3)
- PAFAH2 (platelet activating factor acetylhydrolase 2)
- PAQR3 (progestin and adipoQ receptor family member 3)
- PGP (phosphoglycolate phosphatase)
- PHACTR4 (phosphatase and actin regulator 4)
- PIGZ (phosphatidylinositol glycan anchor biosynthesis class Z (Gwada blood group))
- PLEKHB1 (pleckstrin homology domain containing B1)
- PODXL (podocalyxin like)
- POLR1B (RNA polymerase I subunit B)
- POMT2 (protein O-mannosyltransferase 2)
- PP14571
- PRRG2 (proline rich and Gla domain 2)
- RALGPS2 (Ral GEF with PH domain and SH3 binding motif 2)
- RGS19 (regulator of G protein signaling 19)
- RIN1 (Ras and Rab interactor 1)
- RSPH14 (radial spoke head 14 homolog)
- SEMA4D (semaphorin 4D)
- SIDT1 (SID1 transmembrane family member 1)
- SLC16A10 (solute carrier family 16 member 10)
- SLC26A6 (solute carrier family 26 member 6)
- SLC2A10 (solute carrier family 2 member 10)
- SLC9A8 (solute carrier family 9 member A8)
- SNAPC2 (small nuclear RNA activating complex polypeptide 2)
- SP1 (Sp1 transcription factor)
- ST3GAL5 (ST3 beta-galactoside alpha-2,3-sialyltransferase 5)
- STARD13 (StAR related lipid transfer domain containing 13)
- SUZ12P1 (SUZ12 pseudogene 1)
- TAOK1 (TAO kinase 1)
- TIMM50 (translocase of inner mitochondrial membrane 50)
- TMEM121 (transmembrane protein 121)
- TRIM21 (tripartite motif containing 21)
- TRMT2B (tRNA methyltransferase 2B)
- TRPM4 (transient receptor potential cation channel subfamily M member 4)
- TTBK2 (tau tubulin kinase 2)
- TXNIP (thioredoxin interacting protein)
- UAP1L1 (UDP-N-acetylglucosamine pyrophosphorylase 1 like 1)
- WDR19 (WD repeat domain 19)
- XPNPEP3 (X-prolyl aminopeptidase 3)
- XRCC2 (X-ray repair cross complementing 2)
- YEATS2 (YEATS domain containing 2)
- ZMYM3 (zinc finger MYM-type containing 3)
- ZNF205 (zinc finger protein 205)
- ZNF652 (zinc finger protein 652)
- ZNF721 (zinc finger protein 721)

Set: securinine-6831
